Organism: Mus musculus
Source: Enrichr library RNAseq Automatic GEO Signatures Mouse
Set type: genes differentially expressed between conditions of a GEO RNA-seq study

Up-regulated or higher (250):
1700003E16Rik, 1700066M21Rik, 4930447C04Rik, AC152063.15, AC164883.2, Acan, Acsbg1, Acsl6, Acvrl1, Adam33, Adgrb2, Adgrd1, Adgrv1, Agt, Agtr2, Amhr2, Angpt1, Angpt4, Apod, Arid3c, Ascl2, Asphd2, Aspn, B3gnt7, Baalc,
Baiap2l2, BC051142, Bcan, Blvrb, Bmi1, Bmp5, Bmp6, Bmpr1b, Btla, C1qtnf2, Cacna1a, Cacng5, Cacng8, Calb2, Calcb, Calml4, Cd70, Cdhr4, Cdkn2a, Chadl, Chrna4, Coch, Col2a1, Col9a1, Cthrc1,
Cybrd1, Cytl1, Dact1, Ddit4l, Ddx25, Ddx43, Dio3, Dlk1, Dnajc22, Dnm3, Elovl2, Entpd2, Extl1, Eya4, F5, Fabp3, Fam169a, Fbln5, Fbxo2, Fbxo27, Fgfr3, Fndc3c1, Foxc1, Fut2b, Fxyd1,
Gca, Gcgr, Gfra4, Ggt7, Glis1, GM1000, Gm15821, Gm20661, Gm266, Gmds, Gnal, Gpr27, Gpr37, Gprin1, Grin2c, Gsc, Gsg1l, Gstt3, H2-Ab1, H2-Q10, H2-Q7, Hand2, Hcn2, Hif3a, Hoxb13,
Hoxb3, Hoxc4, Hs6st2, Htr1a, Dap, Ibsp, Icosl, Igf2bp1, Il16, Kcnc3, Kcnj12, Kcnn3, Kctd12, Lbhd2, Lgr6, Lhpp, Lhx8, Lpar3, Lrrc10b, Lrrc34, Lynx1, Magea9, Metrnl, Mfap4, Mgarp,
Mmd2, Msx3, Myrf, Nags, Necab2, Nell1, Nhlh2, Nnat, Npr3, Nr2f1, Nr2f2, Nr6a1, Nrxn2, Ntn5, Nup62cl, Omd, Optn, Or2y7, Parp12, Parvb, Pbx3, Pcdh10, Pcp4, Pcp4l1, Pcsk1n,
Pde4a, Pde8a, Pgbd5, Pkdcc, Plagl1, Plce1, Plppr5, Pou3f3, Ppfibp2, Ppp1r14c, Ppp1r1b, Ppp1r36, Ppp1r3c, Ppp2r2b, Ppp3r2, Prob1, Prrt4, Prrx2, Prss23, Prss36, Psd, Ptgis, Pth1r, Ptprn2, Qprt,
Rab3b, Rad51ap2, Raet1d, Raet1e, Rarb, Rasa4, Rasgrp4, Rbm20, Rbmxl2, Rbpms2, Rhof, Rims2, Rrad, Rusc1, S100a1, Sall4, Satb2, Sbspon, Scg3, Scn4b, Scn5a, Scn8a, Sec14l2, Serinc2, Sgcb,
Shfl, Shisa7, Shox2, Six2, Skida1, Slc16a9, Slc17a7, Slc38a4, Slc4a8, Slc7a8, Snhg11, Socs2, Spag6, Spata13, Spata18, Spef2, Speg, Sprn, Srrm3, Ssbp2, Sspo, St6galnac2, Syn2, Synpr, Syt12,
Syt6, Tap2, Tbx15, Tcf24, Tcf7l2, Tcfl5, Tdrp, Thsd7b, Tnfrsf13b, Tns3, Trank1, Trim66, Trpa1, Trpm5, Ttll3, Tub, Tulp1, Uchl1, Vax2, Vdr, Wdr86, Wfikkn2, Wscd2, Zdbf2, Zswim5

Down-regulated or lower (250):
Itga1, Fam20a, Ralyl, Gm2308, Mcoln3, Kazald1, Lrch4, Kat2b, Epyc, Itga3, Dsg2, Tspan8, Diras2, Slc26a4, Otop1, Cpne3, Jup, Tspan13, Ngfr, Sik1, Met, Dsp, Serpinb8, Tchh, Sack1b,
Epcam, Gabrb2, Tspan6, Cend1, Ier2, Klc3, Prom2, Parm1, Arvcf, Dusp16, Gm8038, Lmcd1, Lhfpl1, Slc22a23, D930020B18Rik, Jund, Cdc42bpg, Ripk4, Gm6210, Hes5, Etv4, Ms4a4d, Abhd3, Cpz, Arl4c,
Cxxc4, Itga6, Cdcp1, Ppm1b, Ofcc1, Dusp2, Ank3, Cemip2, Nt5e, Dmrtc2, Mstn, Ahr, Nherf1, Ca2, Pof1b, Necab1, Edaradd, Jun, Rab37, Ocln, Egr3, Serpine1, Dsg3, Sgpp2, Kdr,
Gpr165, Igsf11, Crhr1, Xirp2, Aqp3, Large2, Phex, Klc4, H2bc21, Ajap1, Chac1, Tspan15, Alox15, Kif21a, Ccdc194, Tmem94, Enox1, Egr1, Ahcyl2, Qsox1, Tmem229a, Ggt1, Trpc7, Scpppq1, Lars2,
Bag2, Notch1, Spock3, Tacr1, Jag2, Sack1c, Kif5c, Endod1, Col4a2, Nebl, Gpt2, Enpp1, Tgfb1, Sema7a, Megf9, Nkx3-1, Stac, Cntn3, Gm14406, Dio2, F2rl1, Ptprf, Fam20c, Slc7a11, Adora1,
Cfap61, Cd207, Syt11, Klf13, Sh2d4a, Serpinb6c, Pcdh17, Shb, Plxdc1, Ephx1, Slc13a5, Enpp6, Ssc5d, Slitrk6, Ltbp1, Epha2, Sema3e, Slit2, C130074G19Rik, Kremen1, Atf3, Map1b, Nptx2, Ccpg1, Col4a1,
Spry1, Vat1l, Esrp1, Tll1, Syt5, Cracdl, Serpinb12, Plch2, Rps6ka2, Gdpd1, Tfap2a, Niban1, Ano1, Syt17, Mex3b, Efnb2, Lrrc7, Abcc1, Zbtb7b, Arhgef4, Abcb1a, AIM1, Fhod3, Dmd, Ago1,
Stac2, Bmp8a, Cobll1, Sfn, Gabra3, Elovl7, C2cd2l, Junb, Dsc2, Evpl, Arc, Qrich2, Nlgn1, Cdh23, Gm45062, Tob2, Tac2, Insyn2b, Myo5c, Tmem158, Tg, Loxl4, Elfn1, Ppl, Aoc3,
Cadps2, Trim29, Akap19, Slitrk2, Tmprss13, Krt28, Gdnf, S1pr5, Il36a, Sp6, Egfl6, Pla2r1, H2bc27, Krt18, Crybg3, Zfp710, Mfap5, Anks1, Nfe2l2, Pcdh7, Eva1c, Dpp4, Psapl1, Myo16, Itga2,
Adgrg6, C1qtnf9, Chrna6, Trbc2, Apela, Oxr1, Pik3c2g, Clec4f, Has3, Aox4, Slc6a13, Cftr, Cldn4, Epn3, Plbd1, Spry4, Rcan2, Slc31a1, Meox2, Mrgprf, Mtdh, Aif1l, Sv2b, Erbb3, Ccn4

Gene list: Antagonistic Dental Root Patterning GSE126645 1
Study: GSE126645
